Gene list: CA1 Hippocampal Region Changed Genes PMID15084669
Species: Mus musculus
Database: Enrichr library HDSigDB Mouse 2021
Study: PMID:15084669
Set type: gene signatures collected for Huntington's disease research
Resource: https://www.hdinhd.org/

Genes (32):
Sez6, Pvalb, Fezf2, Tmsb10, Snca, Igfbp4, Dcn, Sst, Stmn1, Lxn, Pbx3, Elavl4, Meis2, Usp11, Dusp1, Hspa2, Man2a1, Etv1, Anxa11, Fn1, Sult1e1, Rab3b, Bhlhe40, Rbp4, Itpr1,
Prss12, Stac, Nr4a2, Tyro3, Satb1, Egr1, Ccn3
